# CPC020 PC3 6H-BRD-K16533489-10.0

Organism: Homo sapiens
Source: Enrichr library LINCS L1000 Chem Pert
Set type: genes differentially expressed after treatment with a drug or compound
Resource: https://clue.io/

Up-regulated or higher (90):
ADH5 AK2 ALDH6A1 AP2S1 APEH APOE AQP1 ASPH ASPN ASRGL1 BGN BTF3P11 C11ORF48 C5 CACNG4 CACNG5 CASP1 CCL17 CCL25 CD40 CDH3 CDHR1 CENPS CEP76 CES2
CIZ1 CLDN7 CLTA CNTN1 COX16 CPD CRCP CTF1 DCAF10 DICER1 DNAH9 DPT DRD2 DUSP5 DYNC2LI1 EHD1 ELF5 EMC7 ENTREP3 EPOR EPS8 ERLIN1 ESR1 FAIM FOXC2
GDI2 GLO1 GPD2 GRID2 GRIK1 HNF4G HNRNPH2 HOMER2 HSD17B11 HSP90B1 IFNA2 IGHM ITGB3 JPT2 JUN MAIP1 MNAT1 NOS3 NPBWR2 NR2F6 PAX4 PCDH7 PHGDH PHKB PLCE1
PMP22 PMPCA PNLIPRP2 PPCDC PSIP1 PTK2B RARB REG1CP SLC27A3 SNCA ST3GAL6 UBE2C UBQLN2 VPS26C ZNF586

Down-regulated or lower (31):
- OPLAH (5-oxoprolinase, ATP-hydrolysing)
- KCND3 (potassium voltage-gated channel subfamily D member 3)
- KBTBD11 (kelch repeat and BTB domain containing 11)
- COPS7B (COP9 signalosome subunit 7B)
- COPS8 (COP9 signalosome subunit 8)
- AKAP13 (A-kinase anchoring protein 13)
- LOC100508797
- ZNHIT6 (zinc finger HIT-type containing 6)
- AFM (afamin)
- ITIH4 (inter-alpha-trypsin inhibitor heavy chain 4)
- KIAA0319L (KIAA0319 like)
- C6orf62 (chromosome 6 open reading frame 62)
- IMPDH1 (inosine monophosphate dehydrogenase 1)
- AHCYL2 (adenosylhomocysteinase like 2)
- POU4F2 (POU class 4 homeobox 2)
- ALOX5AP (arachidonate 5-lipoxygenase activating protein)
- GZMK (granzyme K)
- HSPA13 (heat shock protein family A (Hsp70) member 13)
- LHCGR (luteinizing hormone/choriogonadotropin receptor)
- ZNHIT3 (zinc finger HIT-type containing 3)
- ITCH (itchy E3 ubiquitin protein ligase)
- ZNHIT2 (zinc finger HIT-type containing 2)
- H1-1 (H1.1 linker histone, cluster member)
- ZNF79 (zinc finger protein 79)
- KCNK7 (potassium two pore domain channel subfamily K member 7)
- ECPAS (Ecm29 proteasome adaptor and scaffold)
- CDC14B (cell division cycle 14B)
- HTR3A (5-hydroxytryptamine receptor 3A)
- ZNF787 (zinc finger protein 787)
- ZNF783 (zinc finger protein 783)
- ENPP1 (ectonucleotide pyrophosphatase/phosphodiesterase 1)
